Gene list: Dapagliflozin ((2S)-1,2-propanediol, hydrate)_Panc 03.27
Species: Homo sapiens
Database: Harmonizome dataset Tahoe Therapeutics Tahoe 100M Perturbation Atlas
Description: Dapagliflozin ((2S)-1,2-propanediol, hydrate) perturbation in Panc 03.27 cell line (Tahoe Therapeutics)
Set type: drug perturbation
Association: gene-drug perturbation associations by differential expression of gene following drug perturbation
Measurement: gene expression by RNA-seq

Increased expression (100):
- PCBP2 (poly(rC) binding protein 2)
- FNDC3B (fibronectin type III domain containing 3B)
- NDRG1 (N-myc downstream regulated 1)
- ITGB1 (integrin subunit beta 1)
- MUC4 (mucin 4, cell surface associated)
- MAP4K4 (mitogen-activated protein kinase kinase kinase kinase 4)
- ERO1A (endoplasmic reticulum oxidoreductase 1 alpha)
- YWHAZ (tyrosine 3-monooxygenase/tryptophan 5-monooxygenase activation protein zeta)
- LPP (LIM domain containing preferred translocation partner in lipoma)
- MACF1 (microtubule actin crosslinking factor 1)
- PGK1 (phosphoglycerate kinase 1)
- NPEPPS (aminopeptidase puromycin sensitive)
- SMAD3 (SMAD family member 3)
- PARP14 (poly(ADP-ribose) polymerase family member 14)
- HIF1A (hypoxia inducible factor 1 subunit alpha)
- UBE2H (ubiquitin conjugating enzyme E2 H)
- TXNIP (thioredoxin interacting protein)
- HSP90AB1 (heat shock protein 90 alpha family class B member 1)
- TSC22D2 (TSC22 domain family member 2)
- RNF213 (ring finger protein 213)
- AFDN (afadin, adherens junction formation factor)
- B2M (beta-2-microglobulin)
- MYH9 (myosin heavy chain 9)
- UGCG (UDP-glucose ceramide glucosyltransferase)
- B4GALT5 (beta-1,4-galactosyltransferase 5)
- CALR (calreticulin)
- SPTBN1 (spectrin beta, non-erythrocytic 1)
- RPS18 (ribosomal protein S18)
- MEF2A (myocyte enhancer factor 2A)
- ITGA2 (integrin subunit alpha 2)
- NAMPT (nicotinamide phosphoribosyltransferase)
- FMNL2 (formin like 2)
- MBOAT2 (membrane bound glycerophospholipid O-acyltransferase 2)
- ANXA11 (annexin A11)
- TPM3 (tropomyosin 3)
- PICALM (phosphatidylinositol binding clathrin assembly protein)
- C3 (complement C3)
- TBL1XR1 (TBL1X/Y related 1)
- PTPN12 (protein tyrosine phosphatase non-receptor type 12)
- PTK2 (protein tyrosine kinase 2)
- GPRC5A (G protein-coupled receptor class C group 5 member A)
- DSPP (dentin sialophosphoprotein)
- XPO1 (exportin 1)
- ATP13A3 (ATPase 13A3)
- DDX60 (DExD/H-box helicase 60)
- FLNB (filamin B)
- KRT7 (keratin 7)
- PKM (pyruvate kinase M1/2)
- AHNAK (AHNAK nucleoprotein)
- UBA6 (ubiquitin like modifier activating enzyme 6)
- ASPH (aspartate beta-hydroxylase)
- CLMN (calmin)
- APP (amyloid beta precursor protein)
- HUWE1 (HECT, UBA and WWE domain containing E3 ubiquitin protein ligase 1)
- SLMAP (sarcolemma associated protein)
- POTEF (POTE ankyrin domain family member F)
- STAT1 (signal transducer and activator of transcription 1)
- FGD4 (FYVE, RhoGEF and PH domain containing 4)
- LDHA (lactate dehydrogenase A)
- KDM3A (lysine demethylase 3A)
- MX1 (MX dynamin like GTPase 1)
- VEGFA (vascular endothelial growth factor A)
- ZFAND3 (zinc finger AN1-type containing 3)
- HMGA1 (high mobility group AT-hook 1)
- KDM6A (lysine demethylase 6A)
- SLC2A1 (solute carrier family 2 member 1)
- FHIP1A (FHF complex subunit HOOK interacting protein 1A)
- DDIT4 (DNA damage inducible transcript 4)
- CD46 (CD46 molecule)
- RICTOR (RPTOR independent companion of MTOR complex 2)
- HNRNPA1 (heterogeneous nuclear ribonucleoprotein A1)
- ANKRD11 (ankyrin repeat domain 11)
- PRRC2C (proline rich coiled-coil 2C)
- KMT2E (lysine methyltransferase 2E (inactive))
- TGM2 (transglutaminase 2)
- CCNY (cyclin Y)
- ADAM17 (ADAM metallopeptidase domain 17)
- TRIO (trio Rho guanine nucleotide exchange factor)
- JARID2 (jumonji and AT-rich interaction domain containing 2)
- PDS5B (PDS5 cohesin associated factor B)
- KRT19 (keratin 19)
- PTBP3 (polypyrimidine tract binding protein 3)
- RPL3 (ribosomal protein L3)
- DYRK1A (dual specificity tyrosine phosphorylation regulated kinase 1A)
- NAV2 (neuron navigator 2)
- CD2AP (CD2 associated protein)
- NPM1 (nucleophosmin 1)
- CCNL1 (cyclin L1)
- PHC3 (polyhomeotic homolog 3)
- KRT8 (keratin 8)
- ZNF292 (zinc finger protein 292)
- RREB1 (ras responsive element binding protein 1)
- TNIP1 (TNFAIP3 interacting protein 1)
- FUT8 (fucosyltransferase 8)
- PPP1R15A (protein phosphatase 1 regulatory subunit 15A)
- CTNNA1 (catenin alpha 1)
- KMT2C (lysine methyltransferase 2C)
- JUP (junction plakoglobin)
- AKAP13 (A-kinase anchoring protein 13)
- PLEKHA5 (pleckstrin homology domain containing A5)

Decreased expression (100):
- GAPDH (glyceraldehyde-3-phosphate dehydrogenase)
- TPT1 (tumor protein, translationally-controlled 1)
- DCBLD2 (discoidin, CUB and LCCL domain containing 2)
- GOLGB1 (golgin B1)
- RPS6 (ribosomal protein S6)
- RPLP1 (ribosomal protein lateral stalk subunit P1)
- RPL35A (ribosomal protein L35a)
- ACTG1 (actin gamma 1)
- INTS6 (integrator complex subunit 6)
- HERC4 (HECT and RLD domain containing E3 ubiquitin protein ligase 4)
- TM4SF1 (transmembrane 4 L six family member 1)
- RPS8 (ribosomal protein S8)
- EGR1 (early growth response 1)
- NCEH1 (neutral cholesterol ester hydrolase 1)
- ZSWIM6 (zinc finger SWIM-type containing 6)
- NEDD4L (NEDD4 like E3 ubiquitin protein ligase)
- LOC102724023 (glutamine amidotransferase class 1 domain containing 3B)
- ABTB2 (ankyrin repeat and BTB domain containing 2)
- EMP1 (epithelial membrane protein 1)
- RAB7A (RAB7A, member RAS oncogene family)
- ABL2 (ABL proto-oncogene 2, non-receptor tyrosine kinase)
- EIF1 (eukaryotic translation initiation factor 1)
- RPL8 (ribosomal protein L8)
- TJP1 (tight junction protein 1)
- RPL23 (ribosomal protein L23)
- SENP5 (SUMO specific peptidase 5)
- SMC4 (structural maintenance of chromosomes 4)
- RPS15 (ribosomal protein S15)
- RPS24 (ribosomal protein S24)
- RPS19 (ribosomal protein S19)
- RPL34 (ribosomal protein L34)
- HDAC9 (histone deacetylase 9)
- SQSTM1 (sequestosome 1)
- LAMA4 (laminin subunit alpha 4)
- INHBA (inhibin subunit beta A)
- TAF1D (TATA-box binding protein associated factor, RNA polymerase I subunit D)
- PATJ (PATJ crumbs cell polarity complex component)
- PABPC1 (poly(A) binding protein cytoplasmic 1)
- SIK3 (SIK family kinase 3)
- ARHGAP29 (Rho GTPase activating protein 29)
- VCL (vinculin)
- MT2A (metallothionein 2A)
- N4BP2L2 (NEDD4 binding protein 2 like 2)
- RPS27A (ribosomal protein S27a)
- SMURF2 (SMAD specific E3 ubiquitin protein ligase 2)
- SLC38A2 (solute carrier family 38 member 2)
- RPS16 (ribosomal protein S16)
- ZDHHC13 (zDHHC palmitoyltransferase 13)
- DIAPH3 (diaphanous related formin 3)
- EGFR (epidermal growth factor receptor)
- RACK1 (receptor for activated C kinase 1)
- ABHD3 (abhydrolase domain containing 3, phospholipase)
- AKAP9 (A-kinase anchoring protein 9)
- RPL28 (ribosomal protein L28)
- FTL (ferritin light chain)
- RPL30 (ribosomal protein L30)
- SLC12A2 (solute carrier family 12 member 2)
- RPL19 (ribosomal protein L19)
- RPL12 (ribosomal protein L12)
- MYO1E (myosin IE)
- HIVEP2 (HIVEP zinc finger 2)
- ARHGEF28 (Rho guanine nucleotide exchange factor 28)
- SEC22A (SEC22 homolog A, vesicle trafficking protein)
- ZBTB20 (zinc finger and BTB domain containing 20)
- GPHN (gephyrin)
- RPL37A (ribosomal protein L37a)
- CEP350 (centrosomal protein 350)
- NABP1 (nucleic acid binding protein 1)
- TBCA (tubulin folding cofactor A)
- CPEB4 (cytoplasmic polyadenylation element binding protein 4)
- RPS13 (ribosomal protein S13)
- RPLP0 (ribosomal protein lateral stalk subunit P0)
- RASAL2 (RAS protein activator like 2)
- TGFB2 (transforming growth factor beta 2)
- ARHGAP5 (Rho GTPase activating protein 5)
- BLZF1 (basic leucine zipper nuclear factor 1)
- GULP1 (GULP PTB domain containing engulfment adaptor 1)
- TAS2R14 (taste 2 receptor member 14)
- S100A9 (S100 calcium binding protein A9)
- ARL6IP1 (ARL6 interacting reticulophagy regulator 1)
- ANKHD1 (ankyrin repeat and KH domain containing 1)
- RPS14 (ribosomal protein S14)
- RPS21 (ribosomal protein S21)
- OSBPL3 (oxysterol binding protein like 3)
- ARIH1 (ariadne RBR E3 ubiquitin protein ligase 1)
- VPS13B (vacuolar protein sorting 13 homolog B)
- CLDN1 (claudin 1)
- ANXA2 (annexin A2)
- PHACTR4 (phosphatase and actin regulator 4)
- RPS27 (ribosomal protein S27)
- CDK13 (cyclin dependent kinase 13)
- RPL39 (ribosomal protein L39)
- POLR2A (RNA polymerase II subunit A)
- HLA-E (major histocompatibility complex, class I, E)
- RPL32 (ribosomal protein L32)
- RPS3 (ribosomal protein S3)
- MYL12B (myosin light chain 12B)
- RPS5 (ribosomal protein S5)
- RPL36AL (ribosomal protein L36a like)
- RPS29 (ribosomal protein S29)
